BRD-K01850737
Homo sapiens, Harmonizome dataset LINCS L1000 CMAP Chemical Perturbation Consensus Signatures

Set type: small molecule perturbation
Association: gene-small molecule associations by differential expression of gene following small molecule perturbation
Measurement: gene expression by L1000 assay

Increased expression (196):
VAV3, RPP38, SQOR, SLC2A1, ZNF692, KCNK5, DOK4, MYO5C, KLHL9, RPL39L, MAMLD1, PLS1, WASF3, SNX27, CCL18, SLC27A3, INTS3, TSPOAP1, ZNF512B, KAT6B, TFDP1, RREB1, ZZZ3, KDM5B, ERBB4,
PILRB, MYO10, CFL1, PGM1, TNS3, CFLAR, LARGE1, KCNJ6, PHKB, OXSR1, CEP170B, IL4R, LAMC1, SRRM1, RPL21, NOS1AP, RRAGA, RPL27A, TSPYL5, ATP10A, PARP6, LDHB, MFHAS1, SIRPB1, PURA,
NEUROD6, NSMAF, RPL39, CSPP1, TLN2, RPAP1, GABRA5, CMAHP, RPS24, PAQR6, RPSA, IRAK3, DDX46, TUT4, MLLT10, GSPT2, KCNA3, FDX1, MST1R, TCEA1, ZC3H4, IL12A, PLCH1, BID, AMBRA1,
ANXA3, IFFO1, IREB2, LARP1, ADSS2, CAPN1, GNAQ, MICAL2, HDC, MS4A2, FNDC3B, TJP1, NPHP4, MTHFS, ELL, CPSF1, GFPT1, GCNT1, TBC1D9B, DNAAF2, NUP133, CEP350, AGTR2, CADM1, CYB561,
PILRA, CRH, MTA1, GGA1, RBMS1, AP3D1, TCERG1, NOP10, ENTREP2, LSM14B, ANKRD17, RRS1, PALB2, DMXL2, ITGA3, INAVA, CAMK2A, PPP4R3A, DGCR11, RPS17, E2F5, ZNF22, PLAU, MTM1, ST3GAL6,
FUT8, NCF2, MELK, AKAP17A, DAPK1, NOL9, SLC23A2, TCF7L2, ADNP, UBE3C, PRTN3, MOK, USP25, FBXO41, LLGL2, HMBS, BAG2, KLC2, AJAP1, GABRD, QTRT1, PRR7, DGKI, SMC4, HSP90AA1,
NR3C1, SMAD4, FOXJ1, TCF20, MCM4, LRFN4, LNPEP, CCND1, ARHGAP44, RFX7, EVL, SATB2, LRP8, NPEPL1, DNAAF11, MACROH2A1, IL1RAPL2, DPY19L2P2, YWHAH, PAXIP1, MMP28, RAB11FIP2, JUN, LMNB2, FOLR1,
RAB20, DPP6, PIK3R5, SLC25A37, LIMK2, RAB15, CSF3R, MPO, CPSF7, HINT1, P2RX1, DAZAP1, TPM4, B3GNT2, RRP1B, MYC, ANKRD6, ZNF93, BAHCC1, TUBA4B, ZFR

Decreased expression (223):
GSTT1, FYN, GHR, CLEC3B, ECH1, MMP10, SERPINA3, RNF5, KDM4D, TRPM8, ETNK2, CITED1, NUP88, NAGA, RTN1, MARCHF6, MAGED2, AZGP1, CRY1, HOXA5, CD72, ARHGEF5, CRABP2, ROBO1, CEP112,
HCFC2, CTNS, ATP6V0A4, GLT8D2, HMCES, TIMP1, RAMP2, AVPR1A, PAGE1, MTRR, CAND2, SERINC3, PODXL2, ACTR6, ASB8, GLP2R, FZD9, AGBL5, OSR2, YIPF3, ATPAF2, MAOB, CST6, MDK, ANG,
REEP1, PTHLH, CAMK1, FN3KRP, TSN, CSRP2, ZNF329, CIDEA, TLE3, NEUROG3, ABCG5, ANTXR1, COX7A1, GLB1L, MB, VASH2, PCK1, ATP6AP1, PHYH, CCDC70, PRKAA1, NPPC, TMEM208, LGALS8, PPP2R5A,
FBLN5, TEX28, ZNF83, CRTAP, SH3BGRL3, UNC119, BBS10, LCN1, HOXA2, NKAIN1, SERPIND1, ABCB4, BRAP, ADRB2, SIRT2, MTTP, PMCH, HAGH, KIAA0040, DNALI1, FOXI1, ECHS1, LINC00588, MGMT, IL6ST,
TIMP2, DNAJC12, PCOLCE, HDAC1, PRM1, EIF4A1, GOSR2, ABCA5, ZNF586, PAX3, SLC25A16, PRKAG1, GBA1LP, SKAP2, PTPRA, NRAP, SCARB2, HSPB8, SDHA, BCKDHA, COL9A1, RAMP3, CEMIP2, PTPRH, GOLM1,
BAG1, PAK2, TTC38, SDHAP1, NCBP2, PRPS1L1, SCAMP3, FZD10, CXCR4, CPE, AK1, CCDC92, ARHGAP28, GPR137B, CXCL14, IFI35, MAP3K3, CDK5, SERPINB6, MAF, ASCC3, MAP4K1, PRAF2, AGTR1, TPP1,
CPQ, MARCHF1, AMBP, KAZALD1, GABRG3, TWIST1, CLEC10A, WNT16, DERL2, NDUFS6, GUSB, CYP3A7, TMT1A, KLHL36, EXOC3, STAB2, TMSB15A, SLC25A11, PROS1, OLFML1, MAPK3, PCGF2, ACTR1A, ACKR3, C22orf31,
C4BPB, F3, H2AC13, CD36, SNX6, GDAP1, HSPA4L, ZKSCAN8, GADD45G, STK39, POU4F1, BIRC5, ADGRL1, DNAJC8, UGCG, LAGE3, PIGT, TP53AIP1, PAPSS2, MEA1, INSL6, SIX2, ALG3, CXCL13, PLA2G2A,
ARL15, HOXB13, S100A13, ITIH3, CFB, ZNF432, MAB21L1, CDO1, SELE, NHS, MKLN1, C1R, TBC1D30, BCAP31, CPS1, HSD17B2, CYP1B1, F10, TBX1, TMEM106C, NELL2, VKORC1, PSEN2
